# Fluvoxamine (maleate)_SW48

Organism: Homo sapiens
Source: Harmonizome dataset Tahoe Therapeutics Tahoe 100M Perturbation Atlas
Set type: drug perturbation
Association: gene-drug perturbation associations by differential expression of gene following drug perturbation
Measurement: gene expression by RNA-seq

Fluvoxamine (maleate) perturbation in SW48 cell line (Tahoe Therapeutics)

Increased expression (100):
- EGFR (epidermal growth factor receptor)
- HSP90AA1 (heat shock protein 90 alpha family class A member 1)
- ATXN1 (ataxin 1)
- RPS12 (ribosomal protein S12)
- LAMB3 (laminin subunit beta 3)
- HIVEP2 (HIVEP zinc finger 2)
- RPS17 (ribosomal protein S17)
- YAP1 (Yes1 associated transcriptional regulator)
- RPL31 (ribosomal protein L31)
- CPOX (coproporphyrinogen oxidase)
- HNRNPH1 (heterogeneous nuclear ribonucleoprotein H1)
- EFNB2 (ephrin B2)
- MACF1 (microtubule actin crosslinking factor 1)
- IGSF9B (immunoglobulin superfamily member 9B)
- SGMS2 (sphingomyelin synthase 2)
- ZSWIM6 (zinc finger SWIM-type containing 6)
- ITGA2 (integrin subunit alpha 2)
- OGT (O-linked N-acetylglucosamine (GlcNAc) transferase)
- RPS3 (ribosomal protein S3)
- RPL26 (ribosomal protein L26)
- WWOX (WW domain containing oxidoreductase)
- RPS4X (ribosomal protein S4 X-linked)
- ANXA1 (annexin A1)
- MYO5B (myosin VB)
- SPTAN1 (spectrin alpha, non-erythrocytic 1)
- ATL2 (atlastin GTPase 2)
- ITGB1 (integrin subunit beta 1)
- ZFP36L1 (ZFP36 like 1 zinc finger CCCH-type)
- SAMD4A (sterile alpha motif domain containing 4A)
- RRM2 (ribonucleotide reductase regulatory subunit M2)
- ZHX2 (zinc fingers and homeoboxes 2)
- DSCAM (DS cell adhesion molecule)
- HSPA8 (heat shock protein family A (Hsp70) member 8)
- JARID2 (jumonji and AT-rich interaction domain containing 2)
- DPY19L1 (dpy-19 like C-mannosyltransferase 1)
- SLC30A10 (solute carrier family 30 member 10)
- CALM2 (calmodulin 2)
- SEPTIN9 (septin 9)
- ZFP36L2 (ZFP36 like 2 zinc finger CCCH-type)
- SMAD3 (SMAD family member 3)
- DOCK1 (dedicator of cytokinesis 1)
- ATP5F1E (ATP synthase F1 subunit epsilon)
- RPL9 (ribosomal protein L9)
- HELLS (helicase, lymphoid specific)
- KLF6 (KLF transcription factor 6)
- AKAP9 (A-kinase anchoring protein 9)
- APLP2 (amyloid beta precursor like protein 2)
- RPS3A (ribosomal protein S3A)
- SUPT16H (SPT16 homolog, facilitates chromatin remodeling subunit)
- BACH2 (BACH transcriptional regulator 2)
- TEAD1 (TEA domain transcription factor 1)
- MT2A (metallothionein 2A)
- RAPGEF2 (Rap guanine nucleotide exchange factor 2)
- DST (dystonin)
- NCEH1 (neutral cholesterol ester hydrolase 1)
- INTS6 (integrator complex subunit 6)
- BMS1 (BMS1 ribosome biogenesis factor)
- RBM39 (RNA binding motif protein 39)
- NAV2 (neuron navigator 2)
- XRN2 (5'-3' exoribonuclease 2)
- HOMER1 (homer scaffold protein 1)
- CMIP (c-Maf inducing protein)
- EZH2 (enhancer of zeste 2 polycomb repressive complex 2 subunit)
- RPS7 (ribosomal protein S7)
- ATP2B1 (ATPase plasma membrane Ca2+ transporting 1)
- FN1 (fibronectin 1)
- TXNIP (thioredoxin interacting protein)
- RPS19 (ribosomal protein S19)
- FHL2 (four and a half LIM domains 2)
- RPS27A (ribosomal protein S27a)
- NTSR1 (neurotensin receptor 1)
- MPP2 (MAGUK p55 scaffold protein 2)
- WSB1 (WD repeat and SOCS box containing 1)
- RPL27 (ribosomal protein L27)
- GBE1 (1,4-alpha-glucan branching enzyme 1)
- ARGLU1 (arginine and glutamate rich 1)
- GPC6 (glypican 6)
- ZNF407 (zinc finger protein 407)
- PTPRN2 (protein tyrosine phosphatase receptor type N2)
- KCNB2 (potassium voltage-gated channel subfamily B member 2)
- IL18 (interleukin 18)
- IRS2 (insulin receptor substrate 2)
- PRELID2 (PRELI domain containing 2)
- USP9X (ubiquitin specific peptidase 9 X-linked)
- PDE10A (phosphodiesterase 10A)
- HNRNPF (heterogeneous nuclear ribonucleoprotein F)
- SMURF1 (SMAD specific E3 ubiquitin protein ligase 1)
- CLDN4 (claudin 4)
- MIDN (midnolin)
- MBOAT2 (membrane bound glycerophospholipid O-acyltransferase 2)
- DENR (density regulated re-initiation and release factor)
- SPRED1 (sprouty related EVH1 domain containing 1)
- CEP350 (centrosomal protein 350)
- SVIL (supervillin)
- MAT2A (methionine adenosyltransferase 2A)
- TRA2A (transformer 2 alpha homolog)
- ARL15 (ARF like GTPase 15)
- NFIB (nuclear factor I B)
- SETX (senataxin)
- ADM (adrenomedullin)

Decreased expression (100):
CD55 GAPDH CD36 GPRC5A PABPC1 ACTG1 RPS6 IER3 PHLDA1 FERMT1 HSP90B1 HSPA5 EZR HSPD1 RPLP1 S100A10 LDHA EIF1 ITPKC GPHN OXR1 ERO1A HDAC2 IGFBP3 MGAT5
SCD PKM HPGD IARS1 LMO7 RPL4 PDIA3 VCL S100A6 RPL34 TPM4 EHBP1 RPS8 CUX1 P4HA1 RPS29 TPT1 GDF15 KPNB1 RPLP0 GLG1 HMGA2 HMGA1 GOLGA4 FOSL1
MTAP RUNX2 AGAP1 TXNRD1 RAD51B NF1 DEK NEK7 LOC112694756 CD9 LRPPRC NDRG1 RPL5 POLR2A SQSTM1 HNRNPK FRAS1 TAS2R14 TMEM123 AOPEP MTHFD1L RPL8 TMSB10 TAX1BP1 RPS5
MAP4K5 MARK3 FLOT1 BMP4 EREG CYP51A1 ACTN4 ANKIB1 RPL28 RPS23 PATJ MKI67 RBM6 FAT1 NAALADL2 TOP1 ITGB4 NR4A1 ZFR RAB1A RPL32 EEF1A1 EXOC4 SERPINB1 COG5
